ABAT
Homo sapiens, Harmonizome dataset CM4AI KOLF21J CRISPRi Gene Perturbation Atlas

4-aminobutyrate aminotransferase. 4-aminobutyrate aminotransferase (ABAT) is responsible for catabolism of gamma-aminobutyric acid (GABA), an important, mostly inhibitory neurotransmitter in the central nervous system, into succinic semialdehyde. The active enzyme is a homodimer of 50-kD subunits complexed to pyridoxal-5-phosphate. The protein sequence is over 95% similar to the pig protein. GABA is estimated to be present in nearly one-third of human synapses. ABAT in liver and brain is controlled by 2 codominant alleles with a frequency in a Caucasian population of 0.56 and 0.44. The ABAT deficiency phenotype includes psychomotor retardation, hypotonia, hyperreflexia, lethargy, refractory seizures, and EEG abnormalities. Multiple alternatively spliced transcript variants encoding the same protein isoform have been found for this gene. [provided by RefSeq, Jul 2008] (NCBI Entrez Gene Database, 18)

Set type: gene perturbation
Association: gene-gene perturbation associations by differential expression of gene A following perturbation of gene B
Measurement: gene expression by RNA-seq

Increased expression (205):
DAO, LILRA4, TXLNB, CHADL, DNAJC5G, FGD2, FAM167A, USP26, AKR7L, ALOX15, ZACN, GJA5, CLDN9, ARL5C, LOC390937, ZNF98, SLC22A11, HNF4A, NTRK1, PLVAP, CFHR3, RSPH6A, NXPH4, DNASE1L2, MYOM3,
TRPV5, TNFRSF9, C3orf22, MS4A15, OCSTAMP, PRSS36, ADAT3, PTK6, GABRA4, OLFM4, CD160, HGD, HGF, TM4SF5, SOX14, PNMA5, PAX8, GDNF, ASB17, ATOH8, EPCIP, TCIM, ALPG, CCDC9B, PTH1R,
MCHR2, PROP1, DPY19L4, MYH8, STMN4, LORICRIN, DNAI7, WASL-DT, ADAMTSL4-AS2, C17orf113, LOC124906010, EZHIP, TMEM225B, VXN, MATCAP2, CCDC198, FMO1, APOBEC3G, TMPRSS3, CLDN22, RASAL3, SLC45A2, TFEC, TEKTL1, HCN2,
MSX1, SLC22A25, LDHAL6B, FMR1NB, GTF2E1, ADRB1, PROC, DOK2, MAGIX, CLEC6A, MROH5, LTK, ABCB11, GPR83, CD79A, TBC1D26, CST1, AQP9, CPSF4L, CYSLTR1, HSPA1L, RNASE11, KAZALD1, BPIFB2, LCT,
ERICH4, LHX2, GML, RUFY4, DMTN, TOPAZ1, PLA2G4E, VAX1, PCDHGB1, ARHGAP20, KCNF1, CPA4, FGG, PRTN3, DAW1, FAM151A, LMX1B, SLC36A2, RIIAD1, LRRC24, KLK2, FBXO47, PATE4, CPA3, DDI2,
FAM209B, ENTPD8, PMP2, PCDHGA7, PCDHGA2, MUC15, MZB1, ACKR1, HARS2, CYSRT1, MAP3K7CL, CSNK2A3, LRRC38, ARGFX, TMEM156, MYL4, LOC105378220, DNAJB7, TMEM52B, ADAM29, GPR179, SYTL4, LAMP5, ZNF804B, MAEL,
HMX3, ADGRF4, ETV2, PADI3, FGF10, PNLDC1, SGCA, RBFOX2, CLCA4, GPRC5D, NMI, IRF7, HSD11B1, CPLANE2, KCNJ10, PPP4R2, GTF2B, SNAP25, COQ3, APOBEC3D, NIPSNAP3A, NR2F6, RTL8A, ISCA1, BZW2,
KIAA0319, C7orf25, EIF4EBP1, PHF7, FOXO3B, CELF4, TMEM169, PDCD11, SNRPC, N4BP2L1, MED11, OXSM, ATG5, PRKCQ, WDR83OS, PDGFRB, SC5D, NEXMIF, EAPP, PITPNB, HAS2, CYB5R2, PLCE1, PIK3R4, PAPOLG,
LRRC19, TSLP, NTF4, ROCK2, MAP1B

Decreased expression (113):
IRF9 VWA2 TRIP11 DRC9 MYH2 HYDIN XKR9 INSL3 MMP21 RLN1 KCNE3 SERPINF2 TMEM255B CCL25 CCDC159 ACOT1 ABCA10 AKR1C2 ACTL8 PSORS1C1 TNFSF9 USP50 RASL10A KCNK15 PRDM16
SLC22A6 LONRF2 SLC7A9 VEGFD CAPN9 IHO1 F5 MYL10 CES4A ACSS1 RIBC1 LIME1 LYL1 CRHR1 ABHD15 CCDC27 SCT WFDC8 IQCN BLNK ADCY4 CLTCL1 C5orf47 EFCAB14 TMEM37
WRNIP1 ANGEL1 MAFF ERC1 ATP5MK GABRB2 KISS1R OPLAH PPP1R3D CHP2 TCP11L2 ZNF784 DZIP1 RPUSD3 ATF7IP ACVR1 TLE5 LRRC3B GAS2L3 SCUBE3 PRRG2 FAR1 ZNF852 SLIT3 ZFYVE1
TK2 AKAP8 BCL3 TIGD6 KCNG1 TNS3 CANX RIC8B PTPN18 SPN OTX2 UBTD1 RAD54B KHNYN NOXO1 DPYSL5 MAP6 SPATA13 LDHA PPP1R2 PCOLCE PIGU GNAZ COL1A2 SFRP5
LOC112694756 SEC62 MMGT1 TRABD2A RDH5 CYSTM1 MAP7 SFSWAP CALCRL CEP57 RNF11 RFWD3 PARG
